Silenced gene: HERC4
Species: Homo sapiens
Database: CM4AI KOLF21J CRISPRi Gene Perturbation Atlas, Harmonizome

Up-regulated genes (268):
SPATA22, FAM167A, RNASE9, TREH, ADAD2, SNAP29, FPR1, MEIS2, F10, VASH2, STAU2, ABI3, IL6, TXN2, CCN1, MZB1, FETUB, KCND3, DNAJB7, CD8A, FAM161B, TGFB3, OLIG1, SCNN1B, ALAS2,
RAD9B, LCN10, RASD2, CARD9, ATN1, CAPN11, PSMD1, TENT5C, CDS2, HSD17B4, BRI3BP, C10orf67, SGCA, NXF2B, TMEM200B, TMIGD2, IL10RA, DRD2, ART4, BAIAP2L2, CD274, PRIMA1, ADA, PLCZ1, OPRL1,
SVOPL, ASIC3, MMP28, TMEM238L, TMPRSS2, SUN1, SDR9C7, BDKRB2, CHRNA10, CRYBB2, ANO8, TBX3, MN1, IFIH1, KCNN4, TSHZ1, NOP58, SPINK14, PROC, ADAP2, POLR3K, PXMP4, ADHFE1, CD177, PRICKLE4,
MST1, MSC, PENK, RP1L1, ZNF770, ARHGAP21, SPACA9, BPGM, HMGCLL1, POP5, KIAA0408, TMEM176B, MIB1, WDR87, AADACL4, MAST4, TNNI1, GJB1, OTOF, SNAI3, JOSD1, BCL7A, PXK, SMIM38, ANKRD7,
TMEM273, DYDC1, TEX12, CSNK2A3, RIBC2, SAA4, DHFR2, SLC13A3, EFCAB9, ACTL8, TSKS, PRPF40B, MBOAT4, LDB3, ALLC, HNRNPA1L2, GGACT, ZBTB45, C6orf118, CALR3, TNRC6C, CACNA1G, GPD1, ABCA4, ELOVL1,
WFDC11, SLC36A2, NSG2, IL4I1, YPEL4, KCNMB1, PET100, CMKLR1, NGEF, TNFSF10, DNAH12, F2RL2, BTNL2, WIF1, NUDT17, PNMA8B, NPNT, SLC5A7, INSL3, CENPK, HCST, CCDC177, CPB2, DBH, PSTPIP1,
TBX15, RASSF10, CMTM5, GAPVD1, CNPY2, LCN9, RBBP7, ACSBG2, MITF, MEX3D, WDR19, ERICH6B, REC114, PGAM2, CTRL, MPZL2, TMPRSS7, MINDY4B, IL40, ETV3L, RMDN3, LRRC63, CLSTN2, FUS, BOLL,
CACNA1E, FOXN4, SMTNL1, KCNC2, PLEK2, CRTC2, PCDHAC1, GTF2F2, SMAD6, TEDC1, SAC3D1, PCP4L1, ASGR2, TMEM204, PAQR9, ICAM4, IL10, RFTN2, SPINT4, MPP4, C13orf46, GDF10, CSNK2A1, BPIFB1, NLRP14,
MIP, ABCA3, UBXN10, UNC13C, GNG3, KMO, SLC16A8, MAGED4, GOLGA8K, SGO2, AP4M1, PXT1, IL32, AKNAD1, ACP7, IZUMO4, HTR1E, GRIN3B, HES3, TSLIG2, HRH4, SLC22A16, PLCXD3, GOLGA6A, SLFN12,
S1PR1, TUBA1A, LONRF2, NTSR2, OR2AT4, NOL4, SERTM2, DKK2, AWAT1, ASMT, PSMB9, TNN, TMEM275, RASD1, TGM1, CCR10, PELI2, RABGGTA, RTN4RL1, FAM163A, NECTIN4, TEX46, CFAP99, PTTG2, IGLL1,
ELP3, VAPA, C9orf152, TRAK1, NPIPA2, BMP8B, ARMCX6, EDN3, CD55, HDAC8, RHBDL1, ZNF875, PRH1-TAS2R14, LRRIQ4, AMMECR1, AMH, CCNI2, TNFRSF25
